Gene list: aminohippuric acid-5394
Species: Homo sapiens
Database: Harmonizome dataset CMAP Signatures of Differentially Expressed Genes for Small Molecules
Set type: small molecule perturbation
Association: gene-small molecule associations by differential expression of gene following small molecule perturbation
Measurement: gene expression by microarray

Increased expression (100):
PCLO, CFHR4, CPLANE2, CDC42EP3, NOVA2, MFGE8, CAMK2G, CFAP410, ALOX12, ISG20L2, TMEM47, RGL1, ARTN, GALNT12, C1orf54, CBFA2T2, EFS, ZC3H7B, KCNMB1, LAT2, NPY2R, THEMIS2, XRCC6, ITGA9, GSAP,
ZNF324, CALCB, TMC6, PCNX1, CORO7, ALOX5AP, NR6A1, CTDSPL, SPTBN1, CLIP4, POFUT1, ELAVL4, COL9A3, KRT83, CLMN, LLPH, MMP14, AQP3, MAPK7, EDA, MUC3B, CPED1, FBXW10B, ARHGEF17, ST3GAL5,
C2orf72, GNG13, HGD, FYB1, ADCY2, GLRA1, TTYH1, CCDC30, RPS6KA2, CLCN7, CRYGC, PGAP3, ARAP1, CNN1, EPB41L1, PARVB, CDA, CTNS, PLAT, OR52A1, CACNA1D, ZEB1, DMWD, KANSL1L, SAMSN1,
TSPAN9, AFF1, CACNA1G, LMX1B, PML, NMNAT2, COL5A1, MOGAT2, ADGRB3, JAK3, GLS, EYA3, LTBP4, ADAM5, MAPK8, PAX2, MBD2, NNAT, SNCG, ITIH2, MET, MYB, ATP2B2, KHDRBS1, TYMP

Decreased expression (99):
FBXO22 NLRX1 DGAT1 PCDHGB5 C1orf159 BST2 NCS1 MBTD1 SLC9A2 ANKRD40 KIF13A TSSC4 RTL10 CORO2A ITGA3 ATG16L1 GAMT TAB1 HSD17B14 BCL11B USP36 TBC1D17 ELMO3 GFPT2 KLF2
SMIM14 ZNF254 RSPH14 TENT5C ZNF134 CCDC85C C21orf91 APOLD1 THBS3 ONECUT2 MTERF4 ADAP2 PDE12 GCNT2 ZNF552 PAIP2B SLC25A23 KRT15 PCDHB3 TBX19 S100A9 TFAP4 NPM3 MED9 CUZD1
IPO8 VLDLR AKR1B10 ATAD5 TESC SKA1 GABPA METTL16 ZNHIT2 LRCH1 CLSTN2 USP5 NRGN LRP2 PLEKHA6 ZNF770 KITLG IGFBP6 RPGR HS3ST3A1 H1-3 OR7E47P MYOZ3 IFI27 ZBTB22
RAB3D SCN1B SPINK5 ZNF250 ZNF35 UNC119 VPS33A RECQL4 HDAC5 MAPK12 DNMT3A IFI6 ELOA2 UBQLN4 RRAGB CORT LIN7A CD79B PDK1 NAA80 MAP3K1 XYLT2 NECTIN3 ZNF696
